Organism: Homo sapiens
Source: Harmonizome dataset Tahoe Therapeutics Tahoe 100M Perturbation Atlas
Set type: drug perturbation
Association: gene-drug perturbation associations by differential expression of gene following drug perturbation
Measurement: gene expression by RNA-seq

Increased expression (100):
- MT2A (metallothionein 2A)
- HSPA5 (heat shock protein family A (Hsp70) member 5)
- HSP90B1 (heat shock protein 90 beta family member 1)
- PTMA (prothymosin alpha)
- ENO1 (enolase 1)
- HSP90AB1 (heat shock protein 90 alpha family class B member 1)
- EIF1 (eukaryotic translation initiation factor 1)
- RPS8 (ribosomal protein S8)
- RPS6 (ribosomal protein S6)
- TMSB10 (thymosin beta 10)
- RPS2 (ribosomal protein S2)
- B2M (beta-2-microglobulin)
- FTL (ferritin light chain)
- FTH1 (ferritin heavy chain 1)
- RPL12 (ribosomal protein L12)
- RPL26 (ribosomal protein L26)
- RPL35A (ribosomal protein L35a)
- RPL23 (ribosomal protein L23)
- CALR (calreticulin)
- RPS3 (ribosomal protein S3)
- RPS12 (ribosomal protein S12)
- HLA-A (major histocompatibility complex, class I, A)
- RACK1 (receptor for activated C kinase 1)
- RPL4 (ribosomal protein L4)
- IFI6 (interferon alpha inducible protein 6)
- RPL37A (ribosomal protein L37a)
- RPS19 (ribosomal protein S19)
- HSP90AA1 (heat shock protein 90 alpha family class A member 1)
- RPL18 (ribosomal protein L18)
- VIM (vimentin)
- RPL5 (ribosomal protein L5)
- LGALS1 (galectin 1)
- RPL36 (ribosomal protein L36)
- NPM1 (nucleophosmin 1)
- RPLP1 (ribosomal protein lateral stalk subunit P1)
- HLA-B (major histocompatibility complex, class I, B)
- RPL17-C18orf32 (RPL17-C18orf32 readthrough)
- IGFBP7 (insulin like growth factor binding protein 7)
- ERRFI1 (ERBB receptor feedback inhibitor 1)
- RPL11 (ribosomal protein L11)
- RPL19 (ribosomal protein L19)
- CSF1 (colony stimulating factor 1)
- S100A9 (S100 calcium binding protein A9)
- RPL30 (ribosomal protein L30)
- NAP1L1 (nucleosome assembly protein 1 like 1)
- PLOD2 (procollagen-lysine,2-oxoglutarate 5-dioxygenase 2)
- RPL13A (ribosomal protein L13a)
- RPLP2 (ribosomal protein lateral stalk subunit P2)
- RPS20 (ribosomal protein S20)
- RPS27A (ribosomal protein S27a)
- HIPK2 (homeodomain interacting protein kinase 2)
- NFE2L1 (NFE2 like bZIP transcription factor 1)
- PARP14 (poly(ADP-ribose) polymerase family member 14)
- YBX1 (Y-box binding protein 1)
- CALM2 (calmodulin 2)
- RPS14 (ribosomal protein S14)
- IER3 (immediate early response 3)
- WWTR1 (WW domain containing transcription regulator 1)
- RPL34 (ribosomal protein L34)
- RPL35 (ribosomal protein L35)
- SP100 (SP100 nuclear body protein)
- RPL31 (ribosomal protein L31)
- LOC112694756 (uncharaterized LOC112694756)
- RPL7 (ribosomal protein L7)
- KLF7 (KLF transcription factor 7)
- TMSB4X (thymosin beta 4 X-linked)
- RPL37 (ribosomal protein L37)
- PRRC2C (proline rich coiled-coil 2C)
- STAT1 (signal transducer and activator of transcription 1)
- RPL9 (ribosomal protein L9)
- RPS17 (ribosomal protein S17)
- ALCAM (activated leukocyte cell adhesion molecule)
- VCL (vinculin)
- RPS5 (ribosomal protein S5)
- RRBP1 (ribosome binding protein 1)
- PSMA7 (proteasome 20S subunit alpha 7)
- EGR1 (early growth response 1)
- UQCRB (ubiquinol-cytochrome c reductase binding protein)
- NAMPT (nicotinamide phosphoribosyltransferase)
- IFITM3 (interferon induced transmembrane protein 3)
- SQSTM1 (sequestosome 1)
- PPP1R15A (protein phosphatase 1 regulatory subunit 15A)
- ATF4 (activating transcription factor 4)
- SKP1 (S-phase kinase associated protein 1)
- NACA (nascent polypeptide associated complex subunit alpha)
- SLC7A2 (solute carrier family 7 member 2)
- EEF1D (eukaryotic translation elongation factor 1 delta)
- HMGB2 (high mobility group box 2)
- RPS27 (ribosomal protein S27)
- SPTBN1 (spectrin beta, non-erythrocytic 1)
- ACTG1 (actin gamma 1)
- ANGPTL4 (angiopoietin like 4)
- UBA52 (ubiquitin A-52 residue ribosomal protein fusion product 1)
- RPL32 (ribosomal protein L32)
- HMGN2 (high mobility group nucleosomal binding domain 2)
- TPT1 (tumor protein, translationally-controlled 1)
- OAZ1 (ornithine decarboxylase antizyme 1)
- SET (SET nuclear proto-oncogene)
- PNRC1 (proline rich nuclear receptor coactivator 1)
- RPS18 (ribosomal protein S18)

Decreased expression (100):
- FN1 (fibronectin 1)
- IGFBP3 (insulin like growth factor binding protein 3)
- NDRG1 (N-myc downstream regulated 1)
- SPARC (secreted protein acidic and cysteine rich)
- COL6A3 (collagen type VI alpha 3 chain)
- COL1A2 (collagen type I alpha 2 chain)
- FBN1 (fibrillin 1)
- ATP13A3 (ATPase 13A3)
- TIMP3 (TIMP metallopeptidase inhibitor 3)
- VEGFA (vascular endothelial growth factor A)
- PDE10A (phosphodiesterase 10A)
- LOXL2 (lysyl oxidase like 2)
- LOX (lysyl oxidase)
- SERPINE1 (serpin family E member 1)
- ADAMTS6 (ADAM metallopeptidase with thrombospondin type 1 motif 6)
- TRIO (trio Rho guanine nucleotide exchange factor)
- SEMA5A (semaphorin 5A)
- EXT1 (exostosin glycosyltransferase 1)
- UBR5 (ubiquitin protein ligase E3 component n-recognin 5)
- COL6A1 (collagen type VI alpha 1 chain)
- PABPC1 (poly(A) binding protein cytoplasmic 1)
- CADM1 (cell adhesion molecule 1)
- POSTN (periostin)
- NKAIN3 (sodium/potassium transporting ATPase interacting 3)
- MRPS6 (mitochondrial ribosomal protein S6)
- FNDC3B (fibronectin type III domain containing 3B)
- HYCC1 (hyccin PI4KA lipid kinase complex subunit 1)
- SPOCK1 (SPARC (osteonectin), cwcv and kazal like domains proteoglycan 1)
- F3 (coagulation factor III, tissue factor)
- RICTOR (RPTOR independent companion of MTOR complex 2)
- EDIL3 (EGF like and discoidin domains 3)
- ZCCHC7 (zinc finger CCHC-type containing 7)
- P4HB (prolyl 4-hydroxylase subunit beta)
- TRAM1 (translocation associated membrane protein 1)
- TMEM165 (transmembrane protein 165)
- RERE (arginine-glutamic acid dipeptide repeats)
- EHD2 (EH domain containing 2)
- CDH13 (cadherin 13)
- COL1A1 (collagen type I alpha 1 chain)
- CLMP (CXADR like cell adhesion molecule)
- WASF2 (WASP family member 2)
- CD109 (CD109 molecule)
- CXCL8 (C-X-C motif chemokine ligand 8)
- GAPDH (glyceraldehyde-3-phosphate dehydrogenase)
- PDIA3 (protein disulfide isomerase family A member 3)
- MAP1B (microtubule associated protein 1B)
- DPYD (dihydropyrimidine dehydrogenase)
- PTK2 (protein tyrosine kinase 2)
- LMAN1 (lectin, mannose binding 1)
- DPYSL2 (dihydropyrimidinase like 2)
- SETD5 (SET domain containing 5)
- UBC (ubiquitin C)
- KCNMA1 (potassium calcium-activated channel subfamily M alpha 1)
- RAB1A (RAB1A, member RAS oncogene family)
- PHLDA1 (pleckstrin homology like domain family A member 1)
- KCTD9 (potassium channel tetramerization domain containing 9)
- ANTXR2 (ANTXR cell adhesion molecule 2)
- ELL2 (elongation factor for RNA polymerase II 2)
- COPB2 (coat protein complex I subunit beta 2)
- TTC3 (tetratricopeptide repeat domain 3)
- ADAM9 (ADAM metallopeptidase domain 9)
- MRTFA (myocardin related transcription factor A)
- BNIP3L (BCL2 interacting protein 3 like)
- PRRC1 (proline rich coiled-coil 1)
- TGFBI (transforming growth factor beta induced)
- P4HA1 (prolyl 4-hydroxylase subunit alpha 1)
- ITCH (itchy E3 ubiquitin protein ligase)
- DLG1 (discs large MAGUK scaffold protein 1)
- CMIP (c-Maf inducing protein)
- TBC1D23 (TBC1 domain family member 23)
- KDM7A (lysine demethylase 7A)
- HSPA9 (heat shock protein family A (Hsp70) member 9)
- TM4SF1 (transmembrane 4 L six family member 1)
- GOLGA4 (golgin A4)
- TAOK1 (TAO kinase 1)
- HMCN1 (hemicentin 1)
- CYB5R3 (cytochrome b5 reductase 3)
- COG5 (component of oligomeric golgi complex 5)
- STC1 (stanniocalcin 1)
- TMEM158 (transmembrane protein 158)
- PSD3 (pleckstrin and Sec7 domain containing 3)
- SBF2 (SET binding factor 2)
- ADAM17 (ADAM metallopeptidase domain 17)
- ANKIB1 (ankyrin repeat and IBR domain containing 1)
- KMT2C (lysine methyltransferase 2C)
- EVI5 (ecotropic viral integration site 5)
- BIRC6 (baculoviral IAP repeat containing 6)
- BBX (BBX high mobility group box domain containing)
- SEC61A1 (SEC61 translocon subunit alpha 1)
- PDE8A (phosphodiesterase 8A)
- KIF13A (kinesin family member 13A)
- DPYSL3 (dihydropyrimidinase like 3)
- JARID2 (jumonji and AT-rich interaction domain containing 2)
- COPA (coat protein complex I subunit alpha)
- SKIC3 (SKI3 subunit of superkiller complex)
- SEC31A (SEC31 homolog A, COPII component)
- GLG1 (golgi glycoprotein 1)
- COL5A1 (collagen type V alpha 1 chain)
- DST (dystonin)
- CREB3L2 (cAMP responsive element binding protein 3 like 2)

Gene set: Nafamostat (mesylate)_HS-578T
Nafamostat (mesylate) perturbation in HS-578T cell line (Tahoe Therapeutics)
